# POU5F1 (DataSet_01_95)

Organism: Homo sapiens
Source: KnockTF
Method: differential expression after knockdown or knockout of a transcription factor or cofactor; direction is not given

Most changed genes, in the source's order (500):
HAND1, TGFBI, GABRP, ISL1, IGFBP3, IGFBP7, IGFBP5, EPAS1, TRIM55, BMP4, COL3A1, HAPLN1, ACTC1, HEY1, COL5A1, AHNAK, ANXA1, RHOBTB3, CDH10, MMP9, STOM, CRH, KRT19, SNAI2, EFNA1,
TFAP2A, IRX3, MYOF, ERP27, FLNC, KRT8, POU5F1, SLCO2A1, MSX2, S100A11, PKDCC, EFNB2, TACSTD2, FLRT3, BAMBI, ACKR3, CTHRC1, VTCN1, LUM, TACC1, FLJ40504, IDO1, TMEM54, IGDCC3, MSX1,
KLF6, EDN1, GAS1, DSP, CNMD, CRIP1, AMOT, TMEM88, TNC, TMEM158, DOK4, LCP1, MEIS1, TAGLN2, ATP2B4, PRSS23, GPR176, RHOU, ID2, PALLD, AASS, COL1A2, ABCA1, NDRG1, H19,
CITED2, ANKS1A, KANK4, FAM89A, PHC1, MXRA8, COL6A3, ANXA2P1, CDH11, NPPB, ID1, ITGA2, SPNS2, SLC2A14, DACT1, EGR1, ZIC2, LEFTY2, DLX5, FAM107B, DSC2, MIAT, NMU, STC1, LYPD6B,
JUN, CCDC92, CPE, CEBPD, THY1, ZIC3, PRKCH, ALPK2, ZNF503, RGS4, EPSTI1, UBE2J1, LEF1, GATA3, GFPT2, ANXA2, EPB41L3, S100A6, VASH2, LHFPL6, CSRP1, PMP22, USP9X, ANKRD1, USP44,
ACTA2, SLIT2, PAQR8, ADAM19, RAB31, TNFRSF19, AFAP1L2, ARHGDIB, PIM2, CYP26A1, COL2A1, GPM6B, ZFHX3, ARID3A, MACROH2A2, SFN, PKP2, EMP1, HSPA2, FBN2, MXRA5, NPTX1, ERRFI1, LAMB1, DPYSL3,
ANXA3, GPR37, IER5L, EYA2, IER3, OSBPL10, MAP1B, NRIP1, GPC4, ID3, DLX3, CGN, SLN, ZSCAN10, SMTNL2, LRIG1, TANC2, COLEC12, RHOC, PERP, RRAGD, KIFAP3, RIMS2, KIAA1217, LRATD2,
FEZ1, MEIS2, POLR3G, LIX1, GPRC5C, S100A16, SOX15, UCA1, SOX2, ELF1, COL5A2, TBX3, SOX3, LY6E, DPPA4, JADE1, NLGN4X, SERTAD2, HOXB2, SPIN4, UPK2, CAMKV, SH2B3, SEPHS1, CDK6,
PTAR1, NTF3, MFGE8, TPM1, SIRT1, SERTAD4, SH2D4A, DAB2, THBS3, PRODH, NCAPG2, FRMD6, SALL2, MPZL1, ARID5B, LEFTY1, IFI16, OLFML2A, DNMT3B, FOXC1, UGP2, NKX2-6, PITX1, NR2F2, PDZD4,
EFNB1, PEF1, MDK, UPK1A, MYC, SELENOP, ADGRG1, LMO4, RASL11B, ELF4, NHERF1, TANC1, GRPR, ARHGAP10, SOX7, PSTPIP2, VLDLR, SMAGP, SOX8, DDAH2, RHOB, IFRD1, CST3, RNF40, ANOS1,
CA11, RAI1, GRHL2, MYB, CRIP2, CMTM3, CAV1, JUP, GADD45A, JARID2, YAP1, AMER2, RIPOR1, CAPRIN2, AHDC1, CLC, DLL3, SLC44A2, USO1, FOXO1, GAL, PLPP1, ETV4, DERA, ADAMTS9,
CADM1, TRIB1, GUCY1A1, ZNF518B, TMEM145, RARRES2, EMILIN2, TRIL, RIPOR2, DPPA2, CDKN1C, TTC9, SMAD6, HAPLN3, PI4KAP2, CEBPZ, NPTX2, MAP7D1, MICALL1, PPP1R13L, TUFT1, PODXL, LOC645166, CAPN2, SOX9,
CCDC3, SLIT3, ACTG2, CHST15, CDH3, COMMD9, COMMD3, TNS3, APOBEC3B, LRP8, P3H2, CCN2, CEBPA, TPST2, TRNP1, KCNJ2, FZD7, PFN2, LMNA, ACSF2, TENT5B, COL1A1, SESN3, PELI1, TNFRSF21,
CHST4, TNFAIP1, PTPRZ1, LOC338758, BNIPL, FBXL16, FBRS, YPEL5, UNC5A, FGFR3, NABP1, RCAN1, FZD2, DIAPH2, CTSB, SSBP2, VSNL1, RIC8A, GSTO1, GMDS, TERF1, HACD1, BMI1, GADD45G, SYT4,
RP9, VGLL1, HLTF, SYT6, CRABP1, PIMREG, PPP2R2B, MIR302C, TXNIP, IFITM1, GLDC, H2BC12, PDE4D, RBMS1, PTH1R, FREM2, SEMA4D, TGIF1, CDCA7L, DNER, NELFCD, TSHZ3, UTF1, PIF1, ARL2BP,
OVOL2, TFAP2C, ADM, SLC38A1, SPRY4, GLI3, FGF2, NECAP2, CCKBR, AXL, FAM89B, STARD10, FLRT2, SIPA1L2, CACNB3, DCLK1, ACP2, GDF15, ZBED2, ODAD3, PMAIP1, NCOA6, SMYD2, LRRN4, PFDN1,
MT1X, PRMT2, GPC2, TENM4, SOX21, KRT7, SOCS2, NPAS1, DKK3, VAMP8, ACTN3, NET1, NANOG, BUB1, EFHD1, LAYN, CXCL5, ZMAT4, MYO10, LOC168474, MAL2, PARVA, TRIP4, COBLL1, TFPI,
PLA2G4C, SLC16A10, TGM2, GRAMD1A, DHRS7, SH3GL2, EZR, NCOA5, BASP1, AP1S2, SLC35F2, RAB32, NELL2, NPY, OLFM1, TAP1, ODC1, MEGF10, PRSS12, ETV5, SETBP1, FOXD3, LOC157627, PROCR, SNORA56,
ANKRD37, KCNS3, KLKB1, NMRK2, PPM1B, WSCD1, TYRO3, NFE2, PHLDA1, ROR2, DMRT3, CREG1, CRABP2, CSNK1D, CAMK2N1, LDB2, FAM124B, SYT7, JMJD1C, DACT3, RAB20, SH3KBP1, CA2, LOX, PDGFC,
ADAMTS6, MAOA, ENC1, SULF2, MT1H, ZFHX2, RPP25, COMMD1, CTSC, ALDOC, MT1F, CLTB, TST, PTS, MRM3, SVEP1, MTHFD2, SNHG4, RRAS2, HES4, SCNM1, TOX3, IGSF5, MAP7, MPC2
